Compound: clemizole
Species: Homo sapiens
Database: DSigDB
Evidence: expression signature from Connectivity Map microarrays

Down in HL60 cells (2):
- APP (amyloid beta precursor protein)
- GABARAPL1 (GABA type A receptor associated protein like 1)

Up in HL60 cells (1):
WSB1

Down in MCF7 cells (1):
ATXN7L3B

Up in MCF7 cells (1):
ATF3
